Organism: Homo sapiens
Source: Enrichr library LINCS L1000 Chem Pert
Set type: genes differentially expressed after treatment with a drug or compound
Resource: https://clue.io/

Up-regulated or higher (21):
ARHGAP35, BAHCC1, CCND2, CDC16, CDC45, CHIC2, CORO1A, DAXX, EI24, GFI1B, GOLGA1, HES1, HLA-DMA, KCNQ2, LSM14A, LYRM1, MYL9, NR2E3, ODR4, P4HA2, PDE4DIP

Down-regulated or lower (22):
ADM, AKT1, ASAP2, ATP2A3, BET1, BMAL1, CDKN2D, CENPS, CRYZ, DTX2, H2BC8, HTR2C, HTR3A, IFNW1, IKBKB, INTS3, ISL1, KIF5C, KYAT3, PCLAF, RSU1, SPTAN1

Set: CPC011 VCAP 24H-salbutamol-10.0
